Set: LJP008 PC3 24H-mocetinostat-10
Species: Homo sapiens
Database: Enrichr library LINCS L1000 Chem Pert
Set type: genes differentially expressed after treatment with a drug or compound
Resource: https://clue.io/

Up-regulated or higher (172):
ABCG2, ACKR3, ACTC1, ADGRF5, ADIRF, AKAP12, ARHGAP29, ARHGEF2, ARL4C, ATF3, ATP1B1, ATP2B1, BAMBI, BHLHE40, BST2, BTG1, CADM1, CCK, CCL20, CCN2, CCNA1, CD46, CD55, CDC42, CDKN1A,
CEMIP2, CLCN4, CLGN, CLIC4, CNTNAP2, CSGALNACT1, CSRP1, CTH, CTSL, CXCL11, CXCL8, CXCR4, CYB5A, DACH1, DAPK1, DDIT4, DHRS2, DSE, DUSP6, EDNRB, ETS2, EXOSC4, F2RL1, FABP1, FADS3,
FKSG49, FN1, FOLR1, FOSB, FZD5, G0S2, GADD45A, GATA6, GBP1, GDF15, GLIPR1, GPM6B, H4C8, HBB, HBEGF, HCAR3, HERPUD1, HIPK1, HLA-DQA1, HMGCS1, HMOX1, HSPA13, HSPB8, ICAM1, ID2,
IER3, IFI27, IFI44L, IFI6, IFITM1, IGFBP3, IL1B, IL32, IL6, INHBA, ISG15, JUNB, JUND, KAZN, KIF5C, KLF10, KLF6, KLF9, LGALS4, LGMN, LGR5, LIMCH1, LMCD1, LTA4H, MAFB,
MCL1, MEF2C, MMP1, MMP3, MPPED2, MX1, MYO10, MYO1B, NAMPT, NDRG1, NEDD9, NELL2, NFIL3, NR4A1, NR4A2, NRCAM, ODZ3, OLFM1, OPHN1, PALLD, PCK1, PEG10, PEG3, PFKFB3, PLK2,
PLS3, PMAIP1, POLG2, PRKAR2B, PTPRG, RAB31, RBP4, RCAN1, RHOB, RPL38, RPS11, RPS6KA1, RSAD2, RTN1, RYBP, SAT1, SCPEP1, SEL1L3, SEMA6A, SERPINB1, SERPINE1, SF1, SGCB, SGK1, SIK1,
SLC19A2, SLC2A3, SOX4, SPEN, SQSTM1, STC1, STOM, SULT1C2, THBD, TMSB15A, TNFAIP3, TRIB1, TSC22D2, TSPAN13, TSPAN3, TSPAN7, TUBB2A, TUBB2B, VDAC1, VNN1, WASF3, WNT5A

Down-regulated or lower (83):
BAD, KAT6B, SCGB2A2, CBFB, HMGA2, BANF1, COL5A2, TOP2A, TYMS, UBE2E3, DST, PDE4A, BPIFA1, TLCD3A, COL6A2, CKS2, FOXM1, PIP, SORBS3, PCLAF, JCHAIN, FKBP10, SORL1, PBK, AHNAK2,
NMI, MAPK13, PRC1, JADE2, HOXB2, ZBTB16, NIBAN1, DKK1, MLLT11, PDLIM4, IGHM, FOSL1, CCNA2, KRT19, CHMP4A, CCNB2, EMG1, HLA-DRB1, CDK2AP1, HOPX, CD74, OXTR, NUSAP1, NUP62, CBR3,
POLE2, COL9A3, SLC2A10, ALDH5A1, BIRC5, VCAN, HLA-DPA1, LAPTM5, ADI1, RAD23B, PLTP, CXCL14, KRT5, LTF, AZGP1, ELF5, PLK1, TACSTD2, FNBP1, FARP1, CDC25A, GABRP, YKT6, SPARC, UBE2C,
TSPYL5, ZNF512B, NME4, ZWINT, PLAGL1, SPRR3, IGFBP2, ALDH3A1
